Organism: Homo sapiens
Source: Enrichr library LINCS L1000 Chem Pert
Set type: genes differentially expressed after treatment with a drug or compound
Resource: https://clue.io/

Up-regulated or higher (87):
ABCF2 ACSF2 ADRA2A AK2 AKR1B1 ANGPTL2 APOE APOOL ARHGAP28 ARHGEF15 ARHGEF3 ARMC1 ATG9A ATP11A ATP1B2 ATRX BAP1 BATF BBS4 BLTP1 BNC2 BOP1 C11ORF48 C5 CA14
CAPZA2 CCHCR1 CCR9 CDC40 CDHR1 CEP72 CHMP1B CNPY2 COL1A1 COQ8A CREB1 CREB3L1 CSTF2 DECR2 DGCR11 DICER1 DLGAP4 DLK2 DNAI2 DSG2 EML4 ERLIN1 FOXC2 GABRB3 HADHA
HCG4 HEBP1 HLF HLTF HNF4G HNRNPAB HOMER2 HSP90B1 HSPH1 HTR5A IGHM IL21R ITGB3BP ITPR1 JPT2 KIF15 KIF2C KLHL21 MELK NABP1 NFATC3 NOTCH1 NUDT21 NUSAP1 PHGDH
PTMA RBMX REG1CP SH3BP5 SIRT3 SORBS3 TBC1D9B TCERG1 TCP10L3 UBQLN2 VAV3 ZNF586

Down-regulated or lower (46):
RECK, DOCK9, AKR1C1, LIPA, FUBP1, MAPKAPK2, CTTN, AP3S2, PLCB3, TEAD3, HDAC6, FAM120A, CDK5RAP3, ATP9A, DR1, ADK, ITCH, LDHC, ANK2, MTCL1, BMP15, HOXA6, ADAMTS2, SKIC2, ZNF473,
FOXG1, DDX47, GABRA4, ASMT, ITGB4, RETREG2, EGFR, CDC42BPA, ECEL1, CDK10, BEX4, CD7, FAM234B, ADAMTS8, VPS26C, CARMIL1, RFC2, HMOX1, FXYD7, ATXN7L1, HPCAL4

Gene list: CPC014 HT29 6H-s1142-10.0
